Gene set: BTC-MDAMB231
Species: Homo sapiens
Database: Enrichr library LINCS L1000 Ligand Perturbations
Set type: genes differentially expressed after treatment with a ligand
Resource: https://clue.io/

Up-regulated or higher (160):
ABL1 ACKR3 ACTG2 ADH1B AGTR1 ALB ANGPT2 ANPEP APOBEC3B AREG ARMCX2 ASPH ASPN ATF3 ATP1B3 ATP2B4 BEX4 BHLHE41 BTG1 CA2 CCT2 CDKN2C CEACAM1 CEACAM5 CHI3L1
CHRDL1 CLIC2 CNN1 COL3A1 CORO1A CP CPB1 CRABP2 CSRP1 CTSK CTTN CXCL12 CYCS DCAF8 DCUN1D4 DFFB DGKZ ELF3 ENC1 ENPEP EPCAM ESRP1 FGL2 FHL1 FKBP4
FMO3 FN1 FOXF1 FOXJ3 FZD5 GABRP GAGE3 GEM GNAS GPNMB GRB7 GREM1 GSTA1 GUCY1A1 GUCY1B1 GUSBP3 HAPLN1 HLA-C HLA-DPA1 HLA-DQB1 HMG20B HMGCR IFI16 IGFBP7 IL13RA1
INAVA INSR IVNS1ABP JAG1 KCNMA1 KIAA0753 KLF11 KLF4 KLHDC2 LDHB LGALS2 LOC100505650 MAGEA12 MAGEA3 MAGEA6 MAN1A1 MECOM MREG MSX1 MYH11 NCALD NCK1 NIBAN1 NOX4 NR1H2
NR4A2 NRN1 NTS OAT OLFM1 PAM PAX8 PBLD PCBP2 PCCB PCK1 PCOLCE2 PCSK1 PDE2A PDE4B PDLIM3 PFDN2 PLN PRKAR2B PROM1 PRUNE2 PTGS2 PTHLH PWP1 RAP1B
RGS1 RGS4 RGS5 RRS1 RTN1 S100A8 SAT1 SGK1 SH3GLB2 SLC22A4 SLC7A7 SMAD1 SPRED2 SPRY1 SRGN SSBP2 ST3GAL6 STX1A TAGLN2 TCIM TFPI2 TFRC TMC5 TNFAIP3 TNFAIP6
TNS1 TPPP3 TRAPPC3 TUBA1A UBE2G1 UBE3C UFC1 VTCN1 YBX1 ZFP36L2

Down-regulated or lower (152):
AASDHPPT, ABAT, ACSL1, ACTN2, AGR2, AGT, AIM2, AKR1C1, AKR1C2, ALCAM, ALOX5AP, AMFR, ANOS1, ARHGEF10, ARNT2, ATRX, BAZ1A, BST2, CD24, CEMIP, CEMIP2, CHST15, CKM, CLDND1, CNN2,
COL11A1, COLEC12, COPS7A, CRISPLD2, CST4, CSTB, DAPK1, DCN, DDX24, DHRS2, DICER1, DIRAS3, DLC1, DLK1, EIF4EBP1, EIF5B, ELF1, EMP2, ERBB2, ESR1, F3, FLNB, GALNT1, GLG1, HAL,
HOPX, ID1, IGFBP4, IGHD, IGHM, IGKC, IGKV3-20, IGLJ3, IGLV3-19, IL7R, IRS2, ITGB4, JPT1, KRT15, LAMP5, LAPTM4B, LEF1, LIMCH1, LIPA, LRRN3, MAGED1, MAGED2, MAP4K4, MATN2, MBNL2,
MBOAT7, MBP, ME1, MKNK1, MLPH, MORC4, MUC5B, MX2, MYBPC1, MYDGF, MYL1, MYL11, NAT1, NBPF10, NCF4, NDRG1, NDUFA3, NEBL, NKTR, NOTCH2NLA, NQO1, NSG1, OSBPL8, PDGFC, PDLIM5,
PEG3, PGK1, PLP2, PLS3, PPIF, PRDX4, PTCH1, PYCARD, RALGDS, RBFOX1, RBM3, RHOB, RHOBTB3, RPL36, S100P, SCUBE2, SELENOP, SEMA3B, SFN, SLC19A2, SLC39A6, SLC7A1, SLC7A11, SORL1, SPEN,
SPINT2, SSR4, STK39, TACSTD2, TFF1, TFF3, TGFBR2, TMED5, TNFSF10, TNNC1, TNNC2, TNNI2, TOP2A, TRA2A, TSPAN13, TSPAN4, TSPAN8, TXNDC9, UBL3, UFM1, VAMP8, VSNL1, WASHC4, WWC3, ZNF185,
ZNF586, ZNF91
